Nutlin-3 at 10 μM  GSE72359 mcf7:475
Homo sapiens, Enrichr library MCF7 Perturbations from GEO

Study: GSE72359
Set type: genes differentially expressed in MCF7 cells after a perturbation
Resource: http://www.ncbi.nlm.nih.gov/geo/

Up-regulated or higher (271):
ABAT ADIRF ADM AHR ALDH1A3 AMOTL2 ANXA2 ANXA2P2 ANXA4 AQP3 AREG ARPC2 ATG101 ATOSA ATOX1 ATP1B1 ATP2B1 B2M B4GALT5 BAG1 BASP1 BATF BAX BAZ1A BID
BIRC2 BIRC3 BLOC1S2 BTG1 BZW2 C2CD4A CAPN2 CASP7 CAV1 CCN1 CCND1 CCNG1 CD24 CD47 CD59 CD63 CDH1 CDH3 CDKN1A CEBPB CEBPD CEMIP2 CHMP5 CHST15 CLDN1
COTL1 COXFA4L3 CPE CSTB CYP1B1 DDB2 DDIT4 DDR1 DDX21 DKK1 DNAJA1 DRAM1 DSP DUSP11 EAF1 EDF1 EFNA1 EFR3A EI24 EIF3H ELOVL7 ENC1 EPOP ERO1A ERRFI1
FAM107B FAM220A FAT1 FHL2 FJX1 FTH1 FTH1P5 FXYD3 GABARAPL2 GADD45A GBP3 GCH1 GDF15 GNG10 GPR87 GPRC5A GRAMD2B H2AC19 H2BC12 H2BC21 HIF1A HIGD1A HLA-A HLA-E HMGCS1
HSPA1A HSPA8 HSPB1 HSPB8 ID3 IER3 IER5 IFNGR2 IGFL1 IRF2BPL ISCU ITGAV ITGB8 ITM2B KLF10 KLF4 KRT18 KRT19 KRT8 KYNU LGALS3 LITAF LXN LYN MAFF
MAGED1 MAPK6 MARCKSL1 MB21D2 MCL1 MDM2 MFSD1 MGC20647 MIMS2 MIR21 MIR22HG MREG MSMO1 MYL12A MYL12B MYO1B MYO6 MYOF NAMPT NCEH1 NCOA7 NEDD9 NFKB1 NFKBIA NFKBIZ
NINJ1 NOP10 NPTN OSMR OXTR PAPSS2 PDLIM1 PERP PGLYRP2 PIGA PIK3R3 PLK2 PLPP6 PMEPA1 PNRC1 PPA1 PPIC PPM1D PPP1R15B PRDX1 PRICKLE2 PSAP PSMA6 PSMB10 PSME2
PTRH2 PTTG1IP RAB10 RAB1A RAB24 RAB31 RAB9A RAP2C RARS1 RASD1 RASGRP1 RBMS1 RFX5 RHOC RNASEK RND1 RND3 RNF114 RNF149 RPL13A RPL22L1 RPL26 RPL3 RPL34 RPS27L
RPS6KB1 RRM2B S100A10 S100A11 S100A13 S100A14 S100A16 S100A9 SAT1 SDC4 SDCBP SEMA3C SERINC5 SERPINA3 SERTAD1 SESN1 SFN SGMS1 SLC12A2 SLC26A2 SLC2A6 SLC6A14 SMIM14 SOD2 SOX4
SPTSSA SQOR SRP19 SSR4 STOM SUCO SULF2 SYTL2 TAF7 TAP1 TAX1BP1 TAX1BP3 TFPI2 TIGAR TIMP1 TMBIM6 TMSB10 TNFAIP8 TNFRSF11B TNFRSF12A TNFRSF21 TNIP1 TOP1 TP53I3 TP53INP1
TRIAP1 TRIM16 TRIM25 TSPAN31 TST TUBA1A TUBB2A TUBB3 TUBB6 UGCG UGDH UQCRB UVRAG VAMP8 VEZF1 WIPI1 YPEL5 YWHAG ZFAND6 ZMAT3 ZNF217

Down-regulated or lower (329):
AARS1, ACTL6A, ADI1, AFG3L2, AIDA, ALDH9A1, ALYREF, AMIGO2, ANAPC11, ANLN, ANP32B, ANP32E, APOBEC3B, ARL6IP1, ARMCX6, ASNS, ATAD2, ATF4, ATP5F1B, ATP5MC1, AURKA, BAG3, BIRC5, BLVRB, BMI1,
BMPR1B, BNIP3, BOLA3, BRI3BP, BRIP1, C1QBP, CACYBP, CBX1, CBX3, CCNA2, CCNB1, CDC20, CDCA3, CDCA7L, CDK1, CDK2AP1, CDK4, CDKN3, CDV3, CENPH, CENPK, CENPN, CENPW, CEP15, CEP55,
CETN3, CFAP20, CHCHD2, CIAO2A, CKS1B, CKS2, CMC2, COX8A, CRNDE, CSE1L, CYC1, DANCR, DBF4, DBI, DCK, DCPH1, DCXR, DDIAS, DDX39A, DEK, DEPDC1B, DHFR, DHTKD1, DLGAP5, DNAJC9,
DNMT1, DUT, E2F8, EEIG2, EIF4A3, ENOPH1, EPCAM, ERH, ERP29, EXOSC8, FANCI, FBL, FEN1, FGD5-AS1, FHL1, FIGNL1, GARS1, GCSHP5, GET1, GGCT, GGH, GINS1, GINS2, GLO1, GLRX5,
GMNN, GNPNAT1, GON7, GPN3, GPR160, GPX4, GTF3A, H2AX, H2AZ1, H2AZ2, H4C3, HACD3, HADH, HAT1, HAUS1, HDAC1, HINT1, HINT2, HLTF, HMGB1, HMGB2, HMGB3, HMGN2, HMGN3, HMMR,
HNRNPA2B1, HNRNPC, HPRT1, HSPE1, HTATSF1, IARS1, INTS13, ISOC1, ITGAE, ITGB3BP, JTB, KCTD3, KIF11, KIF14, KIF20A, KIF2C, KIF4A, KPNA2, KPNB1, LBR, LMNB1, LRR1, LSM3, LSM4, LSM5,
LYSET, MAD2L1, MCM2, MCM3, MCM4, MCM6, MCM7, MEA1, MELK, MGME1, MIR1244-3, MLH1, MORF4L1, MRFAP1, MRPL13, MRPL15, MRPL3, MRPL51, MSH2, MT-ND2, MT1H, MT1X, MT2A, MTHFD1, MZT2A,
NAE1, NCAPG2, NDC80, NDUFB10, NDUFS3, NET1, NHP2, NPM1, NUCKS1, NUDT21, NUF2, NUP107, NUP37, NUSAP1, ODC1, ORC6, OSBPL9, OXCT1, PABIR2, PAFAH1B3, PAICS, PBK, PCLAF, PCMT1, PCNA,
PDCD10, PFN1, PGRMC1, PHB2, PKIB, PLP2, POLE3, POLR2I, PPM1E, PPP1CC, PPP3CA, PPT1, PRC1, PRDX3, PRDX4, PRIM1, PRR11, PSMB6, PSMG1, PSMG2, PSRC1, PTGES3, PTMA, PTMAP5, PTP4A2,
PTTG1, RAB13, RACGAP1, RAD21, RAD51AP1, RAD51C, RAN, RANBP1, RBBP7, RBBP8, RBM24, RBMX, RCN2, RFC2, RFC4, RMI1, RMI2, RNASEH2A, RPA3, RRM1, RRM2, RUMY4, SAC3D1, SACK1D, SAPCD2,
SET, SETP4, SHCBP1, SHLD2, SIVA1, SKA2, SLBP, SLC35A1, SLC38A1, SLC39A6, SLIRP, SMC2, SMC4, SNHG1, SNHG19, SNHG6, SNRNP25, SNRPB, SNRPD2, SNRPD3, SNRPF, SNRPG, SPC25, SPIN4, SRP9,
SRSF2, STARD10, STARD7, STIL, STRA13, TFF1, THAP12, TIMCC, TMEM106C, TMEM14A, TMEM14B, TMEM150C, TMEM258, TMEM38B, TMPO, TOMM5, TOP2A, TOPBP1, TPX2, TRA2B, TRIP13, TRMT112, TRMT5, TSEN34, TSPAN13,
TTK, TUBA1B, TUBB, TXNDC12, TYMS, UBA2, UBE2C, UBE2S, UBE2T, UBL3, UBP1, UBR7, UHRF1, UNG, USP1, USP32P2, VBP1, VDAC2, VKORC1, VRK1, XPO1, XPOT, YBX1, YWHAQ, ZCRB1,
ZNF367, ZNG1A, ZWILCH, ZWINT
